Gene list: LJP005 BT20 3H-HG-5-113-01-3.33
Species: Homo sapiens
Database: Enrichr library LINCS L1000 Chem Pert
Set type: genes differentially expressed after treatment with a drug or compound
Resource: https://clue.io/

Up-regulated or higher (30):
KDM3A, JUN, ALDH1A2, CHMP4A, PAM, RSRP1, TNC, LTF, MT1M, CMAHP, H2BC12, FKBP1B, ANKRD10, SPTSSA, BCL2A1, PLBD1, ITGA4, CHI3L1, SERPINA1, FABP5, SCGB2A1, TFF3, ENPP2, IFI27, GATA3,
MMP9, PRDX2, ASRGL1, RPS4Y1, TACSTD2

Down-regulated or lower (9):
- GNAI1 (G protein subunit alpha i1)
- SPARC (secreted protein acidic and cysteine rich)
- INAVA (innate immunity activator)
- EIF5 (eukaryotic translation initiation factor 5)
- COL1A1 (collagen type I alpha 1 chain)
- CCND2 (cyclin D2)
- COL11A1 (collagen type XI alpha 1 chain)
- VCAN (versican)
- MTF2 (metal response element binding transcription factor 2)
